# CPC001 PC3 6H-pi 828-10.0

Organism: Homo sapiens
Source: Enrichr library LINCS L1000 Chem Pert
Set type: genes differentially expressed after treatment with a drug or compound
Resource: https://clue.io/

Up-regulated or higher (97):
- CCND2 (cyclin D2)
- AMDHD2 (amidohydrolase domain containing 2)
- RAD50 (RAD50 double strand break repair protein)
- BHLHE40 (basic helix-loop-helix family member e40)
- CREM (cAMP responsive element modulator)
- DCHS2 (dachsous cadherin-related 2)
- C1QA (complement C1q A chain)
- FOSL2 (FOS like 2, AP-1 transcription factor subunit)
- CPNE6 (copine 6)
- CASKIN2 (CASK interacting protein 2)
- GNAI3 (G protein subunit alpha i3)
- URI1 (URI1 prefoldin like chaperone)
- PLK1 (polo like kinase 1)
- AP1S1 (adaptor related protein complex 1 subunit sigma 1)
- AQP4 (aquaporin 4)
- ALG12 (ALG12 alpha-1,6-mannosyltransferase)
- CELSR2 (cadherin EGF LAG seven-pass G-type receptor 2)
- ENTREP3 (endosomal transmembrane epsin interactor 3)
- HDAC6 (histone deacetylase 6)
- EHD3 (EH domain containing 3)
- CBFA2T2 (CBFA2/RUNX1 partner transcriptional co-repressor 2)
- S100A13 (S100 calcium binding protein A13)
- CD7 (CD7 molecule)
- ARHGEF17 (Rho guanine nucleotide exchange factor 17)
- CTSZ (cathepsin Z)
- GPER1 (G protein-coupled estrogen receptor 1)
- CALY (calcyon neuron specific vesicular protein)
- ADAM17 (ADAM metallopeptidase domain 17)
- KDM3A (lysine demethylase 3A)
- CD4 (CD4 molecule)
- DTX2 (deltex E3 ubiquitin ligase 2)
- NPM1 (nucleophosmin 1)
- GABBR2 (gamma-aminobutyric acid type B receptor subunit 2)
- GGCX (gamma-glutamyl carboxylase)
- AKAP13 (A-kinase anchoring protein 13)
- P2RY2 (purinergic receptor P2Y2)
- SOX4 (SRY-box transcription factor 4)
- DR1 (down-regulator of transcription 1)
- HOMER3 (homer scaffold protein 3)
- DHX38 (DEAH-box helicase 38)
- TFDP1 (transcription factor Dp-1)
- ABHD5 (abhydrolase domain containing 5, lysophosphatidic acid acyltransferase)
- EEF1D (eukaryotic translation elongation factor 1 delta)
- DENR (density regulated re-initiation and release factor)
- ASAP2 (ArfGAP with SH3 domain, ankyrin repeat and PH domain 2)
- CCT8 (chaperonin containing TCP1 subunit 8)
- FGFR2 (fibroblast growth factor receptor 2)
- TBC1D31 (TBC1 domain family member 31)
- CCNF (cyclin F)
- VAV3 (vav guanine nucleotide exchange factor 3)
- CHRNG (cholinergic receptor nicotinic gamma subunit)
- DHRS12 (dehydrogenase/reductase 12)
- LRPAP1 (LDL receptor related protein associated protein 1)
- AKR1A1 (aldo-keto reductase family 1 member A1)
- CCT6A (chaperonin containing TCP1 subunit 6A)
- DECR2 (2,4-dienoyl-CoA reductase 2)
- IDH3A (isocitrate dehydrogenase (NAD(+)) 3 catalytic subunit alpha)
- ATP2C1 (ATPase secretory pathway Ca2+ transporting 1)
- ADAM11 (ADAM metallopeptidase domain 11)
- P2RY14 (purinergic receptor P2Y14)
- RSU1 (Ras suppressor protein 1)
- C1QB (complement C1q B chain)
- CADM4 (cell adhesion molecule 4)
- ATP1B1 (ATPase Na+/K+ transporting subunit beta 1)
- DEFB1 (defensin beta 1)
- COPZ1 (coat protein complex I subunit zeta 1)
- DKFZP434A062 (uncharacterized LOC26102)
- CAPNS1 (calpain small subunit 1)
- AKIRIN2-AS1
- RELB (RELB proto-oncogene, NF-kB subunit)
- ARHGAP6 (Rho GTPase activating protein 6)
- DNAJC22 (DnaJ heat shock protein family (Hsp40) member C22)
- BLK (BLK proto-oncogene, Src family tyrosine kinase)
- CD44 (CD44 molecule (IN blood group))
- CLEC4A (C-type lectin domain family 4 member A)
- AK2 (adenylate kinase 2)
- ICAM2 (intercellular adhesion molecule 2)
- DDR2 (discoidin domain receptor tyrosine kinase 2)
- COPS7B (COP9 signalosome subunit 7B)
- EI24 (EI24 autophagy associated transmembrane protein)
- KLHL9 (kelch like family member 9)
- FEZ2 (fasciculation and elongation protein zeta 2)
- RBCK1 (RANBP2-type and C3HC4-type zinc finger containing 1)
- CNOT8 (CCR4-NOT transcription complex subunit 8)
- C2CD2L (C2CD2 like)
- H2BC8 (H2B clustered histone 8)
- AICDA (activation induced cytidine deaminase)
- CRHR1 (corticotropin releasing hormone receptor 1)
- CA4 (carbonic anhydrase 4)
- CAPN10 (calpain 10)
- GRIK1 (glutamate ionotropic receptor kainate type subunit 1)
- PNP (purine nucleoside phosphorylase)
- HIGD1B (HIG1 hypoxia inducible domain family member 1B)
- GM2A (ganglioside GM2 activator)
- CHRD (chordin)
- CIB2 (calcium and integrin binding family member 2)
- BMP15 (bone morphogenetic protein 15)

Down-regulated or lower (77):
ABHD2, ADH5, AGFG2, AHNAK, AIM2, ANGPT2, ANKHD1, AP1M2, ARFRP1, ARID4B, ARL1, ARPC5, ASB4, BSPRY, C14orf93, CANT1, CCND3, CD84, CDC7, CHI3L1, CLDN7, CLINT1, CNTRL, COBLL1, CRISP3,
CRK, CROCC, CSH1, CYLD, DCUN1D4, DPP6, DSCC1, EED, EIF2B1, EP300, EPB41L2, ETF1, FAM120A, FBLN2, FBXO9, FCMR, FTCD, GABRE, GPX7, GRAMD4, HGF, HIF1AN, HLA-B, HOXA10, HSPH1,
IARS2, IRF5, JPT2, KLHL21, KNG1, LHX2, LPGAT1, LRP10, MELK, NCK2, NR2E1, NRAS, NREP, NUSAP1, OARD1, PKLR, RFX5, RPL39L, RXYLT1, SERPINE1, STK25, TIMM9, TNIP1, TOMM70, YRDC,
ZNF586, ZNHIT2
